# CPC009 HA1E 6H-BRD-K82732294-10.0

Organism: Homo sapiens
Source: Enrichr library LINCS L1000 Chem Pert
Set type: genes differentially expressed after treatment with a drug or compound
Resource: https://clue.io/

Up-regulated or higher (119):
- ACTG1 (actin gamma 1)
- ADCY2 (adenylate cyclase 2)
- ADCYAP1 (adenylate cyclase activating polypeptide 1)
- ADH5 (alcohol dehydrogenase 5 (class III), chi polypeptide)
- AKAP8L (A-kinase anchoring protein 8 like)
- ALDH3A2 (aldehyde dehydrogenase 3 family member A2)
- ALDOB (aldolase, fructose-bisphosphate B)
- AMZ2 (archaelysin family metallopeptidase 2)
- ANP32A (acidic nuclear phosphoprotein 32 family member A)
- AP2S1 (adaptor related protein complex 2 subunit sigma 1)
- APOE (apolipoprotein E)
- ARIH1 (ariadne RBR E3 ubiquitin protein ligase 1)
- ASMTL (acetylserotonin O-methyltransferase like)
- ASRGL1 (asparaginase and isoaspartyl peptidase 1)
- ATP6V1E1 (ATPase H+ transporting V1 subunit E1)
- BSPRY (B-box and SPRY domain containing)
- C2CD5 (C2 calcium dependent domain containing 5)
- C5 (complement C5)
- CALHM2 (calcium homeostasis modulator family member 2)
- CALU (calumenin)
- CASP1 (caspase 1)
- CBLL1 (Cbl proto-oncogene like 1)
- CBX7 (chromobox 7)
- CCDC22 (CCC complex scaffolding subunit CCDC22)
- CCHCR1 (coiled-coil alpha-helical rod protein 1)
- CCL25 (C-C motif chemokine ligand 25)
- CD4 (CD4 molecule)
- CD40 (CD40 molecule)
- CDH3 (cadherin 3)
- CDHR1 (cadherin related family member 1)
- CENPC (centromere protein C)
- CENPS (centromere protein S)
- CEP76 (centrosomal protein 76)
- CFH (complement factor H)
- CHCHD7 (coiled-coil-helix-coiled-coil-helix domain containing 7)
- COL1A1 (collagen type I alpha 1 chain)
- COL8A2 (collagen type VIII alpha 2 chain)
- CPA4 (carboxypeptidase A4)
- CPD (carboxypeptidase D)
- CRY2 (cryptochrome circadian regulator 2)
- CTF1 (cardiotrophin 1)
- CTSS (cathepsin S)
- CYP2W1 (cytochrome P450 family 2 subfamily W member 1)
- CYP51A1 (cytochrome P450 family 51 subfamily A member 1)
- DCAF10 (DDB1 and CUL4 associated factor 10)
- DECR2 (2,4-dienoyl-CoA reductase 2)
- DHFR (dihydrofolate reductase)
- DICER1 (dicer 1, ribonuclease III)
- DMWD (DM1 locus, WD repeat containing)
- DRD2 (dopamine receptor D2)
- DTL (denticleless E3 ubiquitin protein ligase adapter)
- DVL1 (dishevelled segment polarity protein 1)
- DYNC2LI1 (dynein cytoplasmic 2 light intermediate chain 1)
- E2F2 (E2F transcription factor 2)
- ELAVL1 (ELAV like RNA binding protein 1)
- EPOR (erythropoietin receptor)
- ERG (ETS transcription factor ERG)
- ERLIN1 (ER lipid raft associated 1)
- EZH2 (enhancer of zeste 2 polycomb repressive complex 2 subunit)
- FBXL12 (F-box and leucine rich repeat protein 12)
- FBXO9 (F-box protein 9)
- GATA2 (GATA binding protein 2)
- GJB3 (gap junction protein beta 3)
- GRID2 (glutamate ionotropic receptor delta type subunit 2)
- GYS1 (glycogen synthase 1)
- HADHA (hydroxyacyl-CoA dehydrogenase trifunctional multienzyme complex subunit alpha)
- HEXA (hexosaminidase subunit alpha)
- HNF4G (hepatocyte nuclear factor 4 gamma)
- HSD17B11 (hydroxysteroid 17-beta dehydrogenase 11)
- HSP90B1 (heat shock protein 90 beta family member 1)
- HSPG2 (heparan sulfate proteoglycan 2)
- HSPH1 (heat shock protein family H (Hsp110) member 1)
- IFNAR1 (interferon alpha and beta receptor subunit 1)
- IGHM (immunoglobulin heavy constant mu)
- IRS4 (insulin receptor substrate 4)
- ITGA4 (integrin subunit alpha 4)
- ITGBL1 (integrin subunit beta like 1)
- JUN (Jun proto-oncogene, AP-1 transcription factor subunit)
- KIF5C (kinesin family member 5C)
- KRT12 (keratin 12)
- KXD1 (KxDL motif containing 1)
- MAIP1 (matrix AAA peptidase interacting protein 1)
- MAP4K5 (mitogen-activated protein kinase kinase kinase kinase 5)
- MELK (maternal embryonic leucine zipper kinase)
- MNAT1 (MNAT1 component of CDK activating kinase)
- MPC2 (mitochondrial pyruvate carrier 2)
- MPIG6B (megakaryocyte and platelet inhibitory receptor G6b)
- NFATC3 (nuclear factor of activated T cells 3)
- NOX4 (NADPH oxidase 4)
- NPFFR1 (neuropeptide FF receptor 1)
- NR0B1 (nuclear receptor subfamily 0 group B member 1)
- NREP (neuronal regeneration related protein)
- NRG1 (neuregulin 1)
- PAX8 (paired box 8)
- PHGDH (phosphoglycerate dehydrogenase)
- PLCE1 (phospholipase C epsilon 1)
- POLD4 (DNA polymerase delta 4, accessory subunit)
- POLG2 (DNA polymerase gamma 2, accessory subunit)
- PTK2B (protein tyrosine kinase 2 beta)
- PTPRC (protein tyrosine phosphatase receptor type C)
- RBM15B (RNA binding motif protein 15B)
- RETREG2 (reticulophagy regulator family member 2)
- RFC2 (replication factor C subunit 2)
- RITA1 (RBPJ interacting and tubulin associated 1)
- SLC14A2 (solute carrier family 14 member 2)
- SLC27A3 (solute carrier family 27 member 3)
- SNCA (synuclein alpha)
- SYNGR3 (synaptogyrin 3)
- TAF4 (TATA-box binding protein associated factor 4)
- TJAP1 (tight junction associated protein 1)
- UBE2C (ubiquitin conjugating enzyme E2 C)
- UBE3B (ubiquitin protein ligase E3B)
- UBQLN2 (ubiquilin 2)
- UNC93B1 (unc-93B1 regulator of TLR signaling)
- UTP14A (UTP14A small subunit processome component)
- VWA7 (von Willebrand factor A domain containing 7)
- WASHC3 (WASH complex subunit 3)
- ZNF329 (zinc finger protein 329)
- ZNF586 (zinc finger protein 586)

Down-regulated or lower (73):
RPA1, CHIC2, USP6NL, DNAJC1, GPLD1, AICDA, ELK1, FOXD2, TP53BP1, TERF2IP, FH, ZNF83, ZNF821, TWF2, GJD2, COX7C, RADX, DCAF8, ADRA1A, RPL39L, CSE1L, CPA2, HLA-DRA, EGFR, LSR,
ITIH4, RECK, ADAM28, PPP1R17, HBB, CEP164, EIF5A, COX7A2, ZNF862, CDC42BPA, FOXG1, ADAMTS7, TLE6, COPE, NUS1P3, PPID, ADA, RAC2, COCH, OXA1L, ARHGDIB, ACTR5, GNAS, YRDC, CTH,
PTPN13, GAP43, PCM1, DDX3X, OR7A5, EHBP1, MAPKAPK2, CRYZ, AHCYL2, BABAM2, CALU, LHCGR, TMEM230, CLDN11, PSME2, IQCH, ANAPC5, HBS1L, NQO2, ARHGAP33, PGGT1B, DAXX, FDFT1
